LJP006 HT29 24H-palbociclib-0.12
Homo sapiens, Enrichr library LINCS L1000 Chem Pert

Set type: genes differentially expressed after treatment with a drug or compound
Resource: https://clue.io/

Up-regulated or higher (54):
- HBB (hemoglobin subunit beta)
- SCD (stearoyl-CoA desaturase)
- CAPG (capping actin protein, gelsolin like)
- TGFBR2 (transforming growth factor beta receptor 2)
- CTSE (cathepsin E)
- SFTPA2 (surfactant protein A2)
- ARHGAP29 (Rho GTPase activating protein 29)
- DDIT4 (DNA damage inducible transcript 4)
- MVP (major vault protein)
- RARRES1 (retinoic acid receptor responder 1)
- QPCT (glutaminyl-peptide cyclotransferase)
- MX2 (MX dynamin like GTPase 2)
- PAPSS2 (3'-phosphoadenosine 5'-phosphosulfate synthase 2)
- PCCB (propionyl-CoA carboxylase subunit beta)
- KRT81 (keratin 81)
- HOOK2 (hook microtubule tethering protein 2)
- LXN (latexin)
- CA1 (carbonic anhydrase 1)
- SNX11 (sorting nexin 11)
- SLC44A4 (solute carrier family 44 member 4)
- TXNIP (thioredoxin interacting protein)
- RPS4Y1 (ribosomal protein S4 Y-linked 1)
- RSRP1 (arginine and serine rich protein 1)
- GLRX (glutaredoxin)
- IFI27 (interferon alpha inducible protein 27)
- CXCL14 (C-X-C motif chemokine ligand 14)
- PSMB8 (proteasome 20S subunit beta 8)
- GGT1 (gamma-glutamyltransferase 1)
- IGFBP7 (insulin like growth factor binding protein 7)
- TRIM8 (tripartite motif containing 8)
- NPDC1 (neural proliferation, differentiation and control 1)
- SCGB2A2 (secretoglobin family 2A member 2)
- BASP1 (brain abundant membrane attached signal protein 1)
- TOX3 (TOX high mobility group box family member 3)
- SGK1 (serum/glucocorticoid regulated kinase 1)
- TIMM22 (translocase of inner mitochondrial membrane 22)
- LIMCH1 (LIM and calponin homology domains 1)
- AHNAK (AHNAK nucleoprotein)
- AQP3 (aquaporin 3 (Gill blood group))
- SFTPC (surfactant protein C)
- PIP (prolactin induced protein)
- CD59 (CD59 molecule (CD59 blood group))
- SNCA (synuclein alpha)
- TM4SF1 (transmembrane 4 L six family member 1)
- N4BP2L2 (NEDD4 binding protein 2 like 2)
- SEL1L3 (SEL1L family member 3)
- ISG15 (ISG15 ubiquitin like modifier)
- AHR (aryl hydrocarbon receptor)
- CHGB (chromogranin B)
- ARL6IP5 (ARF like GTPase 6 interacting protein 5)
- ASPH (aspartate beta-hydroxylase)
- ADIRF (adipogenesis regulatory factor)
- RGS13 (regulator of G protein signaling 13)
- VIM (vimentin)

Down-regulated or lower (117):
YWHAH, KRT4, CDK1, FANCI, LIG1, OIP5, CCNB2, MCM10, SPC25, CEP55, PRIM1, FEN1, CDC45, KIF20A, RACGAP1, TK1, HMGB1, DTL, GZMB, CEACAM5, AURKA, MCM4, MAD2L1, CXCL3, ANP32E,
COL6A1, HMGB2, LBR, NCAPG, YKT6, PCLAF, TACC3, TPX2, CENPN, PLK1, GINS2, DSCC1, CENPF, CDC25A, CDT1, CENPU, RRM1, GTSE1, BUB1, KPNA2, POLE2, SPRR3, APOBEC3B, AURKB, FOXM1,
DLGAP5, CDCA8, TMPO, PBK, ASF1B, CSRP2, ATAD2, LMNB2, TYMS, H2AX, KIF4A, NUSAP1, NCAPH, HMMR, DLK1, NEK2, RFC2, NDC80, DBF4, EZH2, CDKN3, HMGB3, RRM2, MCM5, CENPA,
ANP32A, MCM7, MKI67, MAL, USP1, SERPINB2, RANBP1, CDC20, MELK, TRIP13, MYBL2, EXO1, BIRC5, SMC4, SULF1, KIF18B, CDC25B, DONSON, PSRC1, UBE2S, KIF15, NID1, UBE2C, GPM6B, ESPL1,
CDC6, CCNA2, ASPM, PMM2, TOP2A, ECM1, POLE, STMN1, KRT13, GLUL, ESR1, HJURP, KIF11, GPSM2, CIT, NCAM1, PRC1
